Organism: Homo sapiens
Source: Harmonizome dataset Carcinogenome Chemical Perturbation Carcinogenicity Signatures
Set type: small molecule perturbation
Association: gene-small molecule perturbation associations by differential expression of gene following small molecule perturbation
Measurement: gene expression by L1000 assay

Increased expression (41):
- P4HTM (prolyl 4-hydroxylase, transmembrane)
- DDIT4 (DNA damage inducible transcript 4)
- EIF4EBP1 (eukaryotic translation initiation factor 4E binding protein 1)
- MTHFD2 (methylenetetrahydrofolate dehydrogenase (NADP+ dependent) 2, methenyltetrahydrofolate cyclohydrolase)
- TIAM1 (TIAM Rac1 associated GEF 1)
- TRIB3 (tribbles pseudokinase 3)
- NR1H2 (nuclear receptor subfamily 1 group H member 2)
- ADGRE5 (adhesion G protein-coupled receptor E5)
- UBQLN2 (ubiquilin 2)
- PCK2 (phosphoenolpyruvate carboxykinase 2, mitochondrial)
- HERC6 (HECT and RLD domain containing E3 ubiquitin protein ligase family member 6)
- PLS1 (plastin 1)
- CHN1 (chimerin 1)
- PHGDH (phosphoglycerate dehydrogenase)
- CTSL (cathepsin L)
- CBR3 (carbonyl reductase 3)
- ADO (2-aminoethanethiol dioxygenase)
- AARS1 (alanyl-tRNA synthetase 1)
- E2F2 (E2F transcription factor 2)
- CIAO3 (cytosolic iron-sulfur assembly component 3)
- SNX7 (sorting nexin 7)
- PYCR1 (pyrroline-5-carboxylate reductase 1)
- MAP7 (microtubule associated protein 7)
- INPP1 (inositol polyphosphate-1-phosphatase)
- ADGRG1 (adhesion G protein-coupled receptor G1)
- GSTZ1 (glutathione S-transferase zeta 1)
- HERPUD1 (homocysteine inducible ER protein with ubiquitin like domain 1)
- PRKCH (protein kinase C eta)
- CLIC4 (CLIC family member 4)
- PDGFA (platelet derived growth factor subunit A)
- NUDT9 (nudix hydrolase 9)
- DIPK1A (divergent protein kinase domain 1A)
- ATF4 (activating transcription factor 4)
- IARS1 (isoleucyl-tRNA synthetase 1)
- CARS1 (cysteinyl-tRNA synthetase 1)
- SARS1 (seryl-tRNA synthetase 1)
- CNPY3 (canopy FGF signaling regulator 3)
- HDGFL3 (HDGF like 3)
- SFTPB (surfactant protein B)
- RRS1 (regulator of ribosome synthesis 1)
- FUT1 (fucosyltransferase 1 (H blood group))

Decreased expression (28):
TCTN1, ZDHHC6, HSPB1, PCCB, ALDOC, HMGCR, S100A4, NT5DC2, PCNA, RPS4Y1, ST6GALNAC2, POLR1A, IDH1, HMGCS1, SUV39H1, LDHD, PLCB3, FDFT1, TMEM97, DHX29, PLEKHJ1, SOAT2, CDC20, DNMT1, SNX11,
PGAM4, PSRC1, NR2F6

Gene set: CRCGN014_HEPG2_24H:O06
oxytetracycline.hcl 40.0 um perturbation at 24 h in HEPG2 (Carcinogenome)
